Set: Genes Up-Regulated In Mural Cells Of HD Patients Vs Control PMID32681824
Species: Mus musculus
Database: Enrichr library HDSigDB Mouse 2021
Study: PMID:32681824
Set type: gene signatures collected for Huntington's disease research
Resource: https://www.hdinhd.org/

Genes (475):
Wwox, Gclc, Slc39a11, Rnf152, Tbl1xr1, Acadl, Ncam2, Prickle2, Slc27a6, Prkag2, Unk, Cradd, Picalm, Tbc1d8, Ppp2r2b, Fam13a, Tgfbr3, Prkca, Pard3, Nt5c2, Dip2b, Foxp1, Sun2, Tmem135, Serpinh1,
Arhgap35, Ankrd17, Tub, Adcy3, Ncoa2, Prelp, Kdm2a, Mob4, Zbtb16, Ppara, Shisa6, Pde3a, Tanc1, Kmt2c, Armh3, Baz2b, Nfic, Adamts17, Akap13, Phf21a, Thrb, Mxi1, Bcas3, Rgs6, Glul,
Dnajb6, Stip1, P4ha1, Sh3pxd2a, Mcc, Wnk1, Gabpb2, Snx3, Pdgfc, Pxk, Rab1a, Disc1, Ror2, Tead1, Tsc22d3, Adcy5, Myh11, Zer1, Lingo1, Aldh1l1, Gulp1, Aig1, Mavs, Zcchc24, Dyrk1a,
Fkbp5, Mark3, Rnf24, Rhobtb3, Tshz1, Svil, Il1rapl1, Klrd1, Crim1, Isyna1, Stat3, Stk3, Bckdhb, Cxcl12, Atp1b3, Ubr5, Npepps, Snx25, Dtna, Sipa1l3, Zbtb20, Pgap1, Bcor, Setbp1, Lhfpl2,
Scin, Fam174b, Gfap, Apold1, Cybrd1, Ube2d3, Tbl1x, Hspb1, Foxo3, Ssbp3, Rnf217, Zranb1, Osbpl1a, Aatk, Ldlrad3, Kansl1l, Fam222b, Csmd2, Cntnap3, Bmpr1a, Pip4k2a, Cdc14b, Anapc16, Cdk18, Ksr1,
Ptprf, Nlgn1, Pde1a, Gpc6, Fndc3b, Tiam2, Man1c1, Cct4, Bcl6, Leng8, Bmpr2, Dip2c, Mdm4, Mcph1, Dlg2, Tent4b, Lpar1, Tab2, Smarca2, Wbp1l, Calcoco2, Msn, Mdga2, Dhrsx, Ehbp1,
St6galnac3, Pfkfb3, Pde4b, Pdzrn3, Ssh2, Foxp2, Hibch, Sem1, Nhsl2, Fto, Cog5, Efna5, Pdzrn4, Hivep2, Fkbp4, Foxn3, Sik3, Cdkal1, mt-Co3, Usp54, Map7, Papola, Spag9, Pip5k1b, Ptprs,
mt-Nd3, Tcf12, mt-Co1, App, Wwtr1, Galnt15, Trps1, Pkp4, Irs2, Atm, Atp11a, Aebp1, Rxra, Ankrd44, Sestd1, Ppm1l, Fbxl7, Bace2, Adcy1, Cux1, Dym, Slmap, Zic1, Klf9, Nfatc3,
Sfmbt2, Rnf220, Arhgap5, Arih1, Sema4d, Serping1, Mfge8, Rasgef1b, Nfil3, Inf2, Ahnak, Ascc1, Pex5l, Irs1, Fbxo42, Tmtc2, Ell2, Pcca, Papolb, Atoh8, Pacs1, Rora, Ube2b, Hmbox1, Bbx,
Sorbs1, Peli2, Frmd5, Mrps6, Srpk2, Evc2, Slc44a1, Thada, Tnrc6b, Gab1, Pdk1, Dnajb1, St3gal1, St7, Igf1r, Bag3, Fam20c, Rbms1, Yy1, Erbb4, Ctnna3, Klf12, Dpp10, Jarid2, Cask,
Hif3a, Arhgap26, Mbnl2, Abca1, Hspd1, Bicral, Uhrf2, Rangap1, Abhd3, Sik2, Brd4, Gpx3, Aff1, Hipk2, Hsph1, Magi2, Dnmt3a, Nfib, Kcnma1, mt-Atp6, Banp, Phldb2, Ash1l, Timp3, Tesk2,
Dixdc1, Pias1, Bnip3l, Slc7a2, Anxa4, Cblb, Rprd2, Bicc1, Srgap1, Flot2, Litaf, Plekha5, mt-Co2, Plxdc2, Nfia, Eya1, Clk1, mt-Nd2, Fam20a, Frmd4b, Dnm3, Naa16, Yap1, Wipf1, Mib1,
Cdk19, Cep126, Ccnd3, Ece1, Zfhx3, Crebrf, Itpr2, Slc30a10, Carmil1, Map4k4, Wnt5b, Ssbp2, Ptprk, Jam3, Flrt2, mt-Nd4, Cenpp, Bcr, mt-Nd5, Astn2, Klf15, Ino80d, Rcan2, Ube2h, Irf2bp2,
Mpdz, Snx9, Pde1c, Zmiz1, Dhfr, Macf1, Rin2, Pknox2, Ttll7, Tnrc18, Dock10, Cdc42ep4, Npas3, Ndrg1, Hspa1a, Nr2f2, Ebf3, Tmod1, Cemip, Acap3, Myo9b, Nuak1, Ctnna1, Ube2r2, Nova1,
Elmo1, Cecr2, mt-Nd1, Mbp, Aldh1a2, Lpp, Usp32, mt-Nd4l, St13, Habp4, Crebbp, Erbin, Radil, Fchsd2, Clu, mt-Atp8, Pitpnc1, Arhgap32, Atrnl1, Kdm4c, Fosl2, St18, Adamts1, Ntrk2, Sash1,
Nfix, Etv6, Pds5a, Mbnl1, Magi1, Slc26a3, Bcat2, Dnm2, Plcg2, Vav3, Clip2, Nbl1, mt-Cytb, Tspan18, Kif13a, Xpo1, Kcnq3, Ebf1, Zfp36l1, Hspa4l, Gprc5b, Ngf, Tnxb, Hsp90aa1, Dnajb2,
Prune2, St6gal1, Rilpl1, Rbfox1, Hspa4, Ltbp1, Abca2, Cped1, Adcy9, Csmd1, Kazn, Togaram2, Col19a1, R3hdm2, Fxr1, Castor2, Phf20, Ndrg2, Rfx3, Cnnm2, Mkln1, Zcchc7, Spon1, Zhx2, Slit3,
Tank, Sgms1, Tmtc1, Pld1, Dhrs3, Elf2, Utrn, Ptprd, Rbm6, Clasp1, Zbtb7c, Insr, Zswim6, Pds5b, Unc5c, Stat5b, Klhl24, Capzb, Adam9, Ust, Rap1a, Glg1, Fmnl2, Mical3, Ptges3,
Chst15, Pcdh9, Ghr, Lrp1b, Arhgap6, Hspa1b, Ablim1, Kank1, Elovl5, Ntrk3, Dpyd, Abca9, Kansl1, Herc4, Umad1, Chordc1, Msi2, Prrc2c, Akt3, Camkmt, Gsn, Ctbp2, Camk1d, Man2a1, Cyb5r3
